# CPC010 VCAP 24H-BRD-K57037351-10.0

Organism: Homo sapiens
Source: Enrichr library LINCS L1000 Chem Pert
Set type: genes differentially expressed after treatment with a drug or compound
Resource: https://clue.io/

Up-regulated or higher (20):
- BLVRA (biliverdin reductase A)
- BRCA2 (BRCA2 DNA repair associated)
- CCDC40 (coiled-coil domain 40 molecular ruler complex subunit)
- CHMP6 (charged multivesicular body protein 6)
- CHRD (chordin)
- CPNE6 (copine 6)
- CPOX (coproporphyrinogen oxidase)
- ETF1 (eukaryotic translation termination factor 1)
- GUF1 (GTP binding elongation factor GUF1)
- RADX (RPA1 related single stranded DNA binding protein, X-linked)
- SSTR3 (somatostatin receptor 3)
- ZNF783 (zinc finger protein 783)
- ZNF79 (zinc finger protein 79)
- ZNHIT1 (zinc finger HIT-type containing 1)
- ZNHIT2 (zinc finger HIT-type containing 2)
- ZNHIT6 (zinc finger HIT-type containing 6)
- ZSCAN12 (zinc finger and SCAN domain containing 12)
- ZSCAN16 (zinc finger and SCAN domain containing 16)
- ZYX (zyxin)
- ZZEF1 (zinc finger ZZ-type and EF-hand domain containing 1)

Down-regulated or lower (12):
ZWILCH, DCAF11, FZD9, KLF3-AS1, WASHC3, PLPBP, ADCYAP1, TP53, LMO4, CFH, CALHM2, NUP93
